Organism: Rattus norvegicus
Source: Enrichr library DrugMatrix
Set type: genes differentially expressed in rat or human cells and tissues after a compound
Resource: https://ntp.niehs.nih.gov/drugmatrix/

Up-regulated or higher (274):
Aspg, Ube2g2, Me1, Dio1, Smad5, Spon2, Aox1, Gc, Pgrmc1, Ninj1, Sult1b1, Mtss1, Slc3a2, Col18a1, Cr1l, Ywhah, Emc3, CES5, Myo9a, Ethe1, Adra2b, Fkbp1a, Cpq, Slc7a12, Gna15,
Cyp2c22, Nit1, Tln2, Bmp1, Ccr5, Cyp3a18, Tnfsf12, Selenbp1, Psmb7, Leng9, Snapin, Tpsb2, Prdx1, Eef2, Cldn3, Txn1, Bckdhb, Gclm, Ugt2b15, Ctsh, Pnp, Dhrs3, Apoe, Tfb2m, Gstm1, Gsta3,
Rpsa, Rrp7a, Adam10, Rex1bd, Mst1, Nudt4, Stmp1, Ghdc, Alb, Perp, Vtn, Clu, Stard10, Sar1b, Mgat1, P2rx2, Ces1c, C8b, Creb1, Serpina3m, Serpina10, C9h2orf69, Hcfc1r1, Avpr1a, Ebpl,
Ptgr1, Mgmt, Adra1d, Arid1b, Isyna1, Vkorc1, Asgr2, Acaa1b, Gsta2, Akap4, Trap1, Bcap31, Slk, Tmem205, Kcna2, Bri3, Gamt, Hadh, RGD1563521, Bkgd, Kti12, Luc7l2, Reep6, LOC302085, Ibsp,
Ctsl, Pabir1, Ube2b, Folr1, Fasn, Chrna1, Ppp2r1b, Khk, Ptpn7, Cavin3, Pebp1, Pfkfb1, Herpud1, Mrps5, Mgst1, Retreg1, Cyb5a, Mfsd2a, Dnajc3, Mrpl42, Ywhag, Odc1, Mat1a, Aadat, Hand1,
SULT1C1, Tacr1, Dpys, Bsg, Cfi, Copb2, Psma4, Eif4ebp1, Plg, Ugdh, Egfr, Ivns1abp, Adora1, Slc37a4, Pbld1, Slc22a1, Cops9, Cyp3a23-3a1, Sparc, Nr1h4, Lsr, Comt, Pgam1, Katnbl1, Xirp1,
Pklr, Park7, Cyp3a9, Ppp1r3c, Akr7a3, RGD1564906, Tbca, Pip5k1c, Atp5f1a, Gstt1, Ttc13, Slc27a2, Gdf11, UGT1A6, Agxt2, Rpl29, Tat, Psmc1, Sod1, Nherf1, Acads, Fetub, Creg1, Ndufs2, Cyp2c11,
Gpha2, Slc10a1, Tsku, Psmd4, Serpina3n, Asic3, Cyp1a1, Il6r, Upb1, Btf3, Pnpla2, Alas1, Atp5f1c, Cxcl1, Setd1a, Zeb1, Abcb11, Arhgap8, Banf1, Slc22a18, Cdc50a, Ap2m1, Agt, Slc38a2, Clpx,
Plbd2, Pgap6, Fmo3, Mrps35, Stap2, Ncln, Proc, Abcc3, Tmem53, Gstt3, Sod2, Bach1, Sstr2, Cebpa, Stat3, Uox, Pxmp4, Pon2, Fth1, Adra1b, Amfr, Psmb3, Eif2s1, Capn9, Cdc45,
Ldhd, Vps51, Ephx1, Zfp354a, Kmt2b, Ndufb7, Unc5a, Prdx2, Hmox1, Nme2, Snrpb, Tnfrsf11b, Taldo1, Gsr, Ppcs, Slc25a10, Dusp7, Mrps16, Cyp2c6, Lage3, Urah, Orm1, Mtus1, Pcyt1a, Akr1a1,
Tgoln2, Slc7a7, Shmt2, Anapc2, Sds, Gabarap, Mrpl15, Hrg, Cpped1, Ccng1, Sars1, Slpi, Map3k12, Ppm1f, Gckr, Sqor, Stbd1, Rai14, Mif, Nrbp2, Slc39a4, Gda, Prdx4

Down-regulated or lower (326):
Aadac, Abca8a, Abi1, Acaa2, Acadl, Acadm, Acadvl, Acat1, Acly, Acox1, Acox2, Acsl1, Acta2, Adh1c, Adi1, Adipor2, Adora3, Adtrp, Ahcy, Akr1c14, Akr1d1, Alad, Aldh3a2, Aldh6a1, Anapc11,
Ang, Ankrd13c, Anpep, Apcs, Apoa1, Apoa2, Apoa5, Apoc1, Atp1b1, Atp5mc1, Atp5mc3, Baat, Babam2, Bet1, Bola3, Btg2, C18h18orf32, C1qa, C1qb, C1qc, C4bpb, C9, Ca3, Canx, Carhsp1,
Ccl6, Cd14, Cd302, Cd36, Cd63, Cd74, Cdc42, Cdh1, Cdo1, Ces1e, Chmp5, Churc1, Cideb, Cisd3, Cmbl, Cmpk1, Coa5, Copz1, Cox7b, Cpb2, Cpeb4, Cpn1, Creld2, Crot, Csde1,
Cth, Ctss, Cxcl12, Cxxc5, Cycs, Cyp1a2, Cyp2a2, Cyp2e1, Cyp2f4, Cyp4f6, Cyp51, Cyp7a1, Dcxr, Decr1, Dexi, Dgat2, Dhtkd1, Dnajc12, Dnase1l3, Dpyd, Dram2, Dusp3, Ebp, Eef1b2, Ehhadh,
Enpp2, Ephx2, Erlin1, Fabp1, Fabp7, Fads1, Fads2, Fcna, Fgb, Fh, Fmo5, Foxa2, G0s2, G6pc1, Gck, Glod5, Glul, Gnmt, Grhpr, Gucy1b2, H1f0, Haao, Hacd2, Hadhb, Hal,
Hao2, Helz2, Hmga2, Hmgcs1, Hnrnpm, Hp, Hsd17b2, Hsd17b6, Hsd3b7, Hspa5, Hspa8, Hspe1, Htra1, Id2, Idi1, Ier2, Igfbp2, Igfbp3, Il1rap, Il33, Inhbe, Insig2, Itih3, Itih4, Itm2c,
Itpa, Kansl1l, Kat2b, Kdelr2, Kynu, Lamp1, Lamtor1, Lcat, Ldha, Ldhal1, LOC100125365, LOC100910973, Lrp1, Lypla1, Mal2, Manf, Maob, Map2k5, Mbl1, Mdh2, Mgat4b, Micos10, Mogs, Mpc1, Mrfap1,
Mrps23, Msmo1, Mtarc1, Mtarc2, Mvd, Myh9, Nae1, Ndufa5, Ndufb10, Ndufb11, Ndufb8, Nfe2l2, Nfib, Nlgn2, Nsdhl, Nt5e, Osgin1, P4hb, Pah, Pdia3, Pdia4, Pdia5, Pecr, Pemt, Pgk1,
Pgrmc2, Phb2, Pigr, Plaat3, Plk2, Plpp3, Plrg1, Pmpca, Pmvk, Pnrc1, Pon1, Popdc2, Ppa1, Prkd3, Prlr, Prodh1, Prodh2, Prph, Psma5, Psme1, Psmg1, Pttg1ip, Rarres2, Rbm8a, Rbp1,
Rbpms2, Rcl1, Retsat, RGD1561181, RGD1565157, Rida, Rmnd5a, Rnase4, Rnaset2, Rnf10, Rnf128, Rnh1, Rpl10, Rpl10a, Rpl12, Rpl23, Rpl32, Rpl35a, Rpl39, Rpl6, Rps10, Rps11, Rps15, Rps19, Rps20,
Rps6, Rps8, Rraga, RT1-Da, Samm50, Sc5d, Sdcbp, Sdhb, Sec11a, Sec23b, Selenof, Selenop, Selenow, Sephs2, Serf2, Serp1, Serpina11, Serpina3c, Serpind1, Slc16a1, Slc19a2, Slc25a25, Slc25a30, Slc38a3, Slc6a13,
Slco1a1, Slco2b1, Smim7, Snrnp25, Snx3, Spcs3, Spp2, Srd5a1, Ssr3, St3gal6, Stac3, Stat2, Stau1, Stt3b, Sub1, Sult1a1, Sult1e1, Sult2a1, Swi5, Tcp1, Tfrc, Timm10, Timm13, Timm23, Tle5,
Tm4sf4, Tmed7, Tmed9, Tmem176a, Tmem256, Tpt1, Tram1, Trir, Tsc22d1, Tspan12, Tst, Ttn, Tubb4b, Tyrobp, Ube2l6, Ubqln1, Uqcrc2, Use1, Uso1, Vdac2, Vegfa, Wbp2, Yipf1, Yipf5, Zfhx4,
Zfp36l1

Set: Clotrimazole-52 mg/kg in Corn Oil-Rat-Liver-3d
